Organism: Homo sapiens
Source: Enrichr library LINCS L1000 Chem Pert
Set type: genes differentially expressed after treatment with a drug or compound
Resource: https://clue.io/

Up-regulated or higher (106):
- AASS (aminoadipate-semialdehyde synthase)
- ACO2 (aconitase 2)
- ADH5 (alcohol dehydrogenase 5 (class III), chi polypeptide)
- AHCYL2 (adenosylhomocysteinase like 2)
- AKAP8L (A-kinase anchoring protein 8 like)
- AKR1B1 (aldo-keto reductase family 1 member B)
- AMZ2 (archaelysin family metallopeptidase 2)
- AP1M2 (adaptor related protein complex 1 subunit mu 2)
- APOE (apolipoprotein E)
- AQP1 (aquaporin 1 (Colton blood group))
- ARHGAP33 (Rho GTPase activating protein 33)
- ASRGL1 (asparaginase and isoaspartyl peptidase 1)
- ATP6V0C (ATPase H+ transporting V0 subunit c)
- BAP1 (BRCA1 associated deubiquitinase 1)
- BNC2 (basonuclin zinc finger protein 2)
- BSPRY (B-box and SPRY domain containing)
- C11orf71 (chromosome 11 open reading frame 71)
- C5 (complement C5)
- CAPZA2 (capping actin protein of muscle Z-line subunit alpha 2)
- CARMIL1 (capping protein regulator and myosin 1 linker 1)
- CCDC59 (coiled-coil domain containing 59)
- CCL17 (C-C motif chemokine ligand 17)
- CCL25 (C-C motif chemokine ligand 25)
- CD44 (CD44 molecule (IN blood group))
- CDC40 (cell division cycle 40)
- CDHR1 (cadherin related family member 1)
- CEP135 (centrosomal protein 135)
- CLDN11 (claudin 11)
- CLTB (clathrin light chain B)
- CNTN1 (contactin 1)
- CRB1 (crumbs cell polarity complex component 1)
- DENND3 (DENN domain containing 3)
- DGCR11 (DiGeorge syndrome critical region gene 11)
- DICER1 (dicer 1, ribonuclease III)
- DNAAF2 (dynein axonemal assembly factor 2)
- DNASE2 (deoxyribonuclease 2, lysosomal)
- EED (embryonic ectoderm development)
- EGFR (epidermal growth factor receptor)
- EIF5A (eukaryotic translation initiation factor 5A)
- ELAC2 (elaC ribonuclease Z 2)
- ERG (ETS transcription factor ERG)
- ERGIC3 (ERGIC and golgi 3)
- ERLIN1 (ER lipid raft associated 1)
- FRZB (frizzled related protein)
- GABRB3 (gamma-aminobutyric acid type A receptor subunit beta3)
- GDI2 (GDP dissociation inhibitor 2)
- GNAS (GNAS complex locus)
- GYG2 (glycogenin 2)
- HDGFL3 (HDGF like 3)
- HEMK1 (HemK methyltransferase 1, mitochondrial release factors N(5)-glutamine)
- HGD (homogentisate 1,2-dioxygenase)
- HNF4G (hepatocyte nuclear factor 4 gamma)
- HNRNPAB (heterogeneous nuclear ribonucleoprotein A/B)
- HOMER2 (homer scaffold protein 2)
- HSP90B1 (heat shock protein 90 beta family member 1)
- HSPH1 (heat shock protein family H (Hsp110) member 1)
- IER3IP1 (immediate early response 3 interacting protein 1)
- INO80B (INO80 complex subunit B)
- ITGA2 (integrin subunit alpha 2)
- ITGA4 (integrin subunit alpha 4)
- ITIH4 (inter-alpha-trypsin inhibitor heavy chain 4)
- JPT2 (Jupiter microtubule associated homolog 2)
- KCNB2 (potassium voltage-gated channel subfamily B member 2)
- KRT31 (keratin 31)
- LAP3 (leucine aminopeptidase 3)
- LGALS3BP (galectin 3 binding protein)
- LST1 (leukocyte specific transcript 1)
- LYRM1 (LYR motif containing 1)
- MELK (maternal embryonic leucine zipper kinase)
- MOG (myelin oligodendrocyte glycoprotein)
- MSX1 (msh homeobox 1)
- MYO1F (myosin IF)
- NOP16 (NOP16 nucleolar protein)
- NOTCH1 (notch receptor 1)
- NR3C1 (nuclear receptor subfamily 3 group C member 1)
- NREP (neuronal regeneration related protein)
- P2RY13 (purinergic receptor P2Y13)
- PDE6G (phosphodiesterase 6G)
- PHGDH (phosphoglycerate dehydrogenase)
- PMS2P5 (PMS1 homolog 2, mismatch repair system component pseudogene 5)
- POLD4 (DNA polymerase delta 4, accessory subunit)
- PPCDC (phosphopantothenoylcysteine decarboxylase)
- PPP1R14B (protein phosphatase 1 regulatory inhibitor subunit 14B)
- PRCP (prolylcarboxypeptidase)
- PTK2B (protein tyrosine kinase 2 beta)
- PTPN21 (protein tyrosine phosphatase non-receptor type 21)
- PWP1 (PWP1 homolog, endonuclein)
- RAB11FIP2 (RAB11 family interacting protein 2)
- RGS10 (regulator of G protein signaling 10)
- RPAP1 (RNA polymerase II associated protein 1)
- SASH3 (SAM and SH3 domain containing 3)
- SH3BP5 (SH3 domain binding protein 5)
- SLC25A4 (solute carrier family 25 member 4)
- SLC27A3 (solute carrier family 27 member 3)
- SYNGR3 (synaptogyrin 3)
- TBC1D1 (TBC1 domain family member 1)
- TCERG1 (transcription elongation regulator 1)
- TM2D3 (TM2 domain containing 3)
- TNFRSF11B (TNF receptor superfamily member 11b)
- TNPO2 (transportin 2)
- UBQLN2 (ubiquilin 2)
- UTP14A (UTP14A small subunit processome component)
- ZBTB3 (zinc finger and BTB domain containing 3)
- ZNF586 (zinc finger protein 586)
- ZNF821 (zinc finger protein 821)
- ZNF862 (zinc finger protein 862)

Down-regulated or lower (41):
- SGF29 (SAGA complex associated factor 29)
- HTRA1 (HtrA serine peptidase 1)
- GHRHR (growth hormone releasing hormone receptor)
- PLSCR1 (phospholipid scramblase 1)
- CCL18 (C-C motif chemokine ligand 18)
- ATF7IP (activating transcription factor 7 interacting protein)
- EHBP1 (EH domain binding protein 1)
- KCNK10 (potassium two pore domain channel subfamily K member 10)
- SPAG7 (sperm associated antigen 7)
- TMEM230 (transmembrane protein 230)
- IDH2 (isocitrate dehydrogenase (NADP(+)) 2)
- SLC25A16 (solute carrier family 25 member 16)
- LMF2 (lipase maturation factor 2)
- BTF3P11 (basic transcription factor 3 pseudogene 11)
- CCZ1 (CCZ1 vacuolar protein trafficking and biogenesis associated)
- JADE2 (jade family PHD finger 2)
- ACO2 (aconitase 2)
- TMEM97 (transmembrane protein 97)
- HSPA1A (heat shock protein family A (Hsp70) member 1A)
- ABHD2 (abhydrolase domain containing 2, acylglycerol lipase)
- NALF2 (NALCN channel auxiliary factor 2)
- GPAA1 (glycosylphosphatidylinositol anchor attachment 1)
- NRF1 (nuclear respiratory factor 1)
- ENPP1 (ectonucleotide pyrophosphatase/phosphodiesterase 1)
- ABCA6 (ATP binding cassette subfamily A member 6)
- ADK (adenosine kinase)
- NCK2 (NCK adaptor protein 2)
- ATP2B1 (ATPase plasma membrane Ca2+ transporting 1)
- GNA15 (G protein subunit alpha 15)
- HLA-DRA (major histocompatibility complex, class II, DR alpha)
- CHERP (calcium homeostasis endoplasmic reticulum protein)
- PCM1 (pericentriolar material 1)
- CDC14B (cell division cycle 14B)
- CALM1 (calmodulin 1)
- CALU (calumenin)
- IFNA2 (interferon alpha 2)
- COPB2 (coat protein complex I subunit beta 2)
- IL16 (interleukin 16)
- APMAP (adipocyte plasma membrane associated protein)
- EYA2 (EYA transcriptional coactivator and phosphatase 2)
- IPO7 (importin 7)

Gene set: CPC006 AGS 6H-pifithrin- ?-10.0
